Organism: Homo sapiens
Source: Enrichr library LINCS L1000 Chem Pert
Set type: genes differentially expressed after treatment with a drug or compound
Resource: https://clue.io/

Up-regulated or higher (134):
- ABHD4 (abhydrolase domain containing 4, N-acyl phospholipase B)
- ABLIM1 (actin binding LIM protein 1)
- ADAMDEC1 (ADAM like decysin 1)
- AOPEP (aminopeptidase O (putative))
- AQP3 (aquaporin 3 (Gill blood group))
- ARID5B (AT-rich interaction domain 5B)
- ASS1 (argininosuccinate synthase 1)
- BASP1 (brain abundant membrane attached signal protein 1)
- BEX3 (brain expressed X-linked 3)
- BGN (biglycan)
- BST2 (bone marrow stromal cell antigen 2)
- C1R (complement C1r)
- C1S (complement C1s)
- CAV2 (caveolin 2)
- CDH3 (cadherin 3)
- CDKN1C (cyclin dependent kinase inhibitor 1C)
- CFH (complement factor H)
- CLU (clusterin)
- COL1A1 (collagen type I alpha 1 chain)
- COL3A1 (collagen type III alpha 1 chain)
- CREG1 (cellular repressor of E1A stimulated genes 1)
- CRYAB (crystallin alpha B)
- CTBP2 (C-terminal binding protein 2)
- CTSD (cathepsin D)
- CXADR (CXADR cell adhesion molecule)
- CXCL10 (C-X-C motif chemokine ligand 10)
- CXCL12 (C-X-C motif chemokine ligand 12)
- CXCL13 (C-X-C motif chemokine ligand 13)
- CXCL14 (C-X-C motif chemokine ligand 14)
- CXCR4 (C-X-C motif chemokine receptor 4)
- DAPK1 (death associated protein kinase 1)
- DCN (decorin)
- DKK3 (dickkopf Wnt signaling pathway inhibitor 3)
- DNAJB2 (DnaJ heat shock protein family (Hsp40) member B2)
- DSP (desmoplakin)
- EFEMP1 (EGF-like fibulin extracellular matrix protein 1)
- EFNA1 (ephrin A1)
- EGFR (epidermal growth factor receptor)
- EPHX1 (epoxide hydrolase 1)
- FADS3 (fatty acid desaturase 3)
- FBLN1 (fibulin 1)
- FBLN5 (fibulin 5)
- FGFR2 (fibroblast growth factor receptor 2)
- FSTL1 (follistatin like 1)
- FZD7 (frizzled class receptor 7)
- GADD45B (growth arrest and DNA damage inducible beta)
- GAS6 (growth arrest specific 6)
- GBP1 (guanylate binding protein 1)
- GJA1 (gap junction protein alpha 1)
- GPNMB (glycoprotein nmb)
- GRN (granulin precursor)
- GSN (gelsolin)
- HERC6 (HECT and RLD domain containing E3 ubiquitin protein ligase family member 6)
- HLA-B (major histocompatibility complex, class I, B)
- HLA-C (major histocompatibility complex, class I, C)
- HLA-F (major histocompatibility complex, class I, F)
- HLA-G (major histocompatibility complex, class I, G)
- HOPX (HOP homeobox)
- HPGD (15-hydroxyprostaglandin dehydrogenase)
- HSPA2 (heat shock protein family A (Hsp70) member 2)
- HSPB1 (heat shock protein family B (small) member 1)
- ID3 (inhibitor of DNA binding 3)
- IFI27 (interferon alpha inducible protein 27)
- IFI6 (interferon alpha inducible protein 6)
- IFITM1 (interferon induced transmembrane protein 1)
- IFNGR1 (interferon gamma receptor 1)
- IGFBP2 (insulin like growth factor binding protein 2)
- IGFBP3 (insulin like growth factor binding protein 3)
- IGFBP7 (insulin like growth factor binding protein 7)
- IGL (immunoglobulin lambda locus)
- IL32 (interleukin 32)
- IRS2 (insulin receptor substrate 2)
- ISG15 (ISG15 ubiquitin like modifier)
- JAG1 (jagged canonical Notch ligand 1)
- JUP (junction plakoglobin)
- KRT18 (keratin 18)
- KRT5 (keratin 5)
- KRT8 (keratin 8)
- L1CAM (L1 cell adhesion molecule)
- LAMP2 (lysosome associated membrane protein 2)
- LAPTM4B (lysosomal protein transmembrane 4 beta)
- LGALS3BP (galectin 3 binding protein)
- LIMCH1 (LIM and calponin homology domains 1)
- LUM (lumican)
- MATN2 (matrilin 2)
- MMP7 (matrix metallopeptidase 7)
- MN1 (MN1 proto-oncogene, transcriptional regulator)
- MYL9 (myosin light chain 9)
- NSG1 (neuronal vesicle trafficking associated 1)
- NUPR1 (nuclear protein 1, transcriptional regulator)
- NXN (nucleoredoxin)
- OPTN (optineurin)
- PALLD (palladin, cytoskeletal associated protein)
- PAWR (pro-apoptotic WT1 regulator)
- PBXIP1 (PBX homeobox interacting protein 1)
- PDCD4 (programmed cell death 4)
- PDGFD (platelet derived growth factor D)
- PLAAT4 (phospholipase A and acyltransferase 4)
- PLCB4 (phospholipase C beta 4)
- PON3 (paraoxonase 3)
- PSMB9 (proteasome 20S subunit beta 9)
- PTCH1 (patched 1)
- PTGDS (prostaglandin D2 synthase)
- RABAC1 (Rab acceptor 1)
- RASSF2 (Ras association domain family member 2)
- RCN1 (reticulocalbin 1)
- RGS1 (regulator of G protein signaling 1)
- RHOV (ras homolog family member V)
- SCGB2A2 (secretoglobin family 2A member 2)
- SEMA5A (semaphorin 5A)
- SERPING1 (serpin family G member 1)
- SGK1 (serum/glucocorticoid regulated kinase 1)
- SLC1A4 (solute carrier family 1 member 4)
- SLC25A14 (solute carrier family 25 member 14)
- SOSTDC1 (sclerostin domain containing 1)
- SPARC (secreted protein acidic and cysteine rich)
- ST6GALNAC2 (ST6 N-acetylgalactosaminide alpha-2,6-sialyltransferase 2)
- STAT1 (signal transducer and activator of transcription 1)
- SYNPO (synaptopodin)
- TAGLN (transgelin)
- TCF4 (transcription factor 4)
- TCTN1 (tectonic family member 1)
- TLE4 (TLE family member 4, transcriptional corepressor)
- TMEM45A (transmembrane protein 45A)
- TMEM47 (transmembrane protein 47)
- TNFSF10 (TNF superfamily member 10)
- TP63 (tumor protein p63)
- TPD52L1 (TPD52 like 1)
- TPM1 (tropomyosin 1)
- TPM2 (tropomyosin 2)
- TPST2 (tyrosylprotein sulfotransferase 2)
- TRIM16 (tripartite motif containing 16)
- TRIM22 (tripartite motif containing 22)
- TSC22D3 (TSC22 domain family member 3)

Down-regulated or lower (69):
ABL1, AHSG, ALB, ARHGEF2, BCL2A1, BHLHE40, CAMK2N1, CCND1, CD44, CSGALNACT1, CXCL8, DDX10, DHRS2, DUSP4, DUSP6, EGR1, ENOPH1, ETV1, F5, FGG, FOSL1, G0S2, GRB10, GRPEL1, HIPK2,
HK2, HMGA1, HMGA2, HP, IFRD2, IL1B, KRT19, MAP4K4, MARCKSL1, MCOLN1, MLPH, MMP1, MMP9, NAMPT, NPY, NRIP1, NT5E, PAK1IP1, PHLDA1, PNP, PTGS2, PTX3, RAD51C, SERPINA1, SLC14A1,
SLC20A1, SLC25A32, SLC6A14, SMAGP, SORD, SOX9, SPP1, SPRY4, STC1, STEAP1, STX1A, TF, TGM2, TIMM9, TMEM158, TNC, TRAPPC3, TRIB2, YRDC

Gene set: LJP006 HME1 24H-gefitinib-0.37
